# CCDC80

Organism: Homo sapiens
Source: CM4AI KOLF21J CRISPRi Gene Perturbation Atlas, Harmonizome

Up-regulated genes (229):
ABI3, ACP7, ACRBP, ACTL6B, ADAP1, ADGRG1, ALB, AMBP, ANGPTL5, ANGPTL6, APOBR, APOLD1, AQP7, ARHGAP20, ARHGAP8, ARID3C, ARPP21, ART1, ASB17, ASGR1, ASPG, ATP5MF, B3GALT1, BBS5, BRICD5,
BTG2, BTK, BTNL2, C12orf42, C17orf107, C9orf78, CA3, CALHM5, CAMK2N2, CCDC163, CCL28, CD79A, CDC27, CDH17, CDH22, CEP170, CFAP100, CIROZ, CLDN22, CLN8, CNDP1, CNGB3, CNTNAP4, COL17A1, CPHXL,
CTPS2, CYP2C18, CYP2C19, CYP2E1, CYTH4, DDX4, DDX5, DGAT2L6, DHX32, DRD4, DUXA, EBF1, EBI3, EFHB, ERICH4, FADS6, FAM209B, FCGR2A, FFAR4, FGF20, FGR, FITM2, FLI1, FOXS1, FXYD2,
GABRR3, GASK1B, GDPD3, GGACT, GJA5, GJB3, GPR180, GPRASP1, GPRC5D, HCST, HEATR1, HEPHL1, HIPK4, HMGCLL1, HPR, HTR1A, HTR1B, IDUA, IER5L, IFI16, IGFL2, IHH, IL17REL, INPP5F, IP6K3,
IQCJ, KCNA6, KCNE3, KLF2, KREMEN2, KRTAP5-10, LGALS12, LGALS14, LGALS4, LHX8, LINGO3, LOC124904542, LSM3, MAP3K19, MDFI, MGAT4D, MICOS10-NBL1, MINAR2, MMP20, MRLN, MRPS21, MTMR11, MYMK, NANOS2, NLRC3,
NME8, NOXA1, NPAP1, NPFF, NRGN, NTF4, NUBPL, NUPR1, NWD2, OPTC, OR56A1, OTOF, P2RY2, PADI3, PANO1, PDE7B, PDIA5, PFN4, PGM3, PHKA1, PHYKPL, PIH1D2, PNLIPRP1, POU5F1B, PRAM1,
PRB2, PRDM12, PRG4, PROB1, PRR15L, PRR29, PRSS36, PRSS41, PTPN14, PURA, PXT1, RAB36, RBM44, RDH8, RGS9BP, RNASEL, RNF20, RNF222, RNF227, RPAP3, RPL22L1, SAXO5, SELENOH, SGK2, SLC16A11,
SLC22A10, SLC37A2, SMIM17, SMOC2, SOAT2, SOX15, SPAAR, SPACA9, SPAM1, SPINK4, SRRM3, STAB2, STK36, STRIT1, SYCE3, SYCP3, SYT15B, TBC1D3B, TCHHL1, TIAL1, TICAM1, TMEM196, TMEM215, TMIGD3, TNFSF15,
TNNI1, TNR, TREML1, TRIM34, TRPA1, TSPAN32, TTC17, TXLNB, UBE2QL1, UBXN10, UGGT1, UPB1, USH1G, VILL, VSIR, VWA3B, VXN, WNT9B, YPEL5, YY2, ZBTB40, ZBTB42, ZFP92, ZNF524, ZNF575,
ZNF831, ZNF835, ZNF98, ZNF99
